# Mir-1199-5P Double-Negative Coordinating Invasion GSE86024 2

Organism: Mus musculus
Source: Enrichr library RNAseq Automatic GEO Signatures Mouse
Set type: genes differentially expressed between conditions of a GEO RNA-seq study

Up-regulated or higher (250):
Hecw1, Gsg1, H2bc21, S100a7a, Samd7, Aqp8, Cwh43, Sall1, Dnah5, Fastk, Gm9758, Trim10, Pwwp4a, Cd55, Txk, Srl, Tent5b, Cyld, Crybg2, Cxcl16, Radx, Arg1, Itga6, Lrrc9, Themis3,
Prl2c2, Gpx2, Ptprt, Nalcn, Slc4a11, Ptprn, Asprv1, Prl3d2, Serpinb2, Col24a1, Tspan1, Nr4a1, Ptpn5, Mttp, Filip1, Tmt1a3, Tmem184a, Necap1, Prl2c5, Lama3, Scd3, E2f4, Spty2d1, Aox4, Fam110c,
RP24-152F23.5, Ptprc, Cpvl, Csta1, Rdm1, Arid3b, H1f1, Gm6133, Kcnab1, Col3a1, Magec2, Vps37b, Pwwp4b, Lrp2, Lypd5, Grm3, Trim15, Tmc8, C130073F10Rik, H1f3, Grb10, BC067074, GM11168, Pira1, Il1a,
Frmd5, Ereg, Hook2, Stx3, H3c15, Cntn2, Klra2, Slc11a2, Col8a1, Slc6a4, Csf1r, Dennd2c, Ercc2, Spink1, Anks1, Gpr87, Speer4c1, Gpa33, Golga7b, Lysmd1, Dcdc2c, Igkv4-63, Dnah9, Sprr2h, 2610528J11Rik,
Cubn, Gabrg3, Ankrd45, Akap4, Ckmt1, Epha1, GM10800, Fam98b, Sack1h, Krtap3-2, Sfn, Ctse, Otud1, Fjx1, Slc26a1, Ywhaq-ps1, Trim40, Desi2, Snai3, Clec2f, Fam13a, Perp, Mme, Lypd3, Rab33b,
Gm9195, RP24-388A6.3, Zcchc2, Prkn, Bcl2l2, Spopfm2, Ccl6, Dapk2, Mst1, Pdpk1, St8sia6, Abo, Asb4, Gvin4, Pcsk5, Rbbp8nl, Dcaf8l, 4930523C07Rik, Dsg3, Usp17la, Alox5, Lce1d, Slc9a4, Adam23, Bank1,
Prss27, GM20678, Krt6a, Sel1l, Chct1, Kcnk1, Synpo2, Dnah8, Sema3a, Sox13, S100a14, Tigit, Amot, Dok2, Slc31a2, Tbc1d2, H2bc23, Srcin1, Abcb11, Fyco1, Galnt3, Ero1a, Arsg, Htr2c, Spef1l,
AI661453, Zpld1, Gm21083, Tpd52l1, Itgb4, Serpinb7, Crct1, Klhdc8a, Axl, Il23a, Dse, Ptprr, Gnrhr, Synb, Bcl2l15, Pramel13, Card14, Med12l, Elapor2, Anxa10, Ttn, Gm12626, Stard8, Adgrf5, Mgam,
Tcstv6a, Kcnk2, Cd53, Got1, Phgr1, Pira2, Atxn7l3b, Slc1a1, Prss32, Eps8l1, Tmem150b, Adcy8, Tgfa, Ccdc169, Zbtb32, Prxl2a, Slc44a4, Muc4, Colec10, Rin1, Stk40, Gm8138, Foxg1, Vmn2r78, Nrcam,
Mapk10, Lrrc66, Lrrc27, Unc13c, Nipal1, Prl2c3, H1f2, Cldn18, Serpinb5, Cyp3a16, Psg17, Dusp9, Ddhd1, GM10721, Serpinb8, Igfbp4, Gch1, F8a, Sh3yl1, Zmynd15, Hgfac, Kcnn3, Trim24, Col6a4, Mill2

Down-regulated or lower (250):
Cnep1r1, Cops8, Mmd, Myo9a, Rps6ka3, Nrbp1, Parp14, Zfp871, Spata13, Phc3, Pdpr, Bmf, Dpy19l1, Rnf145, Nek9, Ubfd1, Atp2b4, Sod3, Ms4a4d, Nudt1, Nphp1, Apoo, Ube2g2, Cisd2, Fbln1,
Fam168b, Atp6v0e, Sptssa, Cdc42ep1, Stradb, Nr2c2, Vps33a, Git2, Slc30a4, Stk10, Rasl11b, Sfr1, Rhou, Wnt4, Tmem168, Parp10, Nfat5, Wdr82, Asb1, S100pbp, Slc23a2, Trap1, Ensa, Fermt2, Tmx4,
Fam76a, 4930579G24Rik, Cbx3, Xpnpep3, Wdr6, Alg10, Zfp618, Lclat1, Washc5, Lamc1, Bid, Tubb2a, Wasf1, Il17rc, AW549877, Carinh, Ywhag, Stard9, Nfib, Map3k12, Clcf1, Ecscr, Lbp, Ndst1, Zwint,
Gpr161, Gnai3, Hectd2, Rcan3, Ptgs1, Bap1, Ppm1f, Elmo1, Fkbp5, BC023829, Ccdc50, Cp, Tax1bp3, Mgat2, Rab7, Sec23a, Nedd4, Trp53inp1, Purb, Apobec3, Mdfic, Irf1, C1qtnf6, Erap1, Commd3,
Sik1, Ptprj, Ctso, Tuba1b, Sptan1, Slc25a4, Mphosph9, Crip2, Rap2c, Pde4b, Ints7, Tle3, Cnot6, Evc, Trappc6b, Xkr8, Stat5b, Myo18a, Nkap, Nsun3, Bag5, Phldb1, Hipk3, Stxbp4, Hexb,
Eif5a2, Nbr1, Kctd10, Reep3, Ccl2, Kansl1l, Antxr1, Sema6d, Arhgdia, Lysmd2, Pofut1, Ap3s1, Adgrg1, Gm12844, Kdm7a, Hmbox1, Agk, Letmd1, Dennd2b, Serinc1, Slc6a6, Gbp2, Enox2, Atp9b, Cacna1g,
Fubp3, Ttf2, Mb21d2, Gabpa, Mrps33, Tob1, Pgap1, Glis3, Mapre1, Timm21, Il1r1, Parp12, Rabif, Nsmaf, Tbx18, Bicc1, Sesn3, Glis2, Smarca2, Ankrd40, Oat, Zc3hav1, Sema5a, Decr1, Napsa,
Casp7, Dctn5, Rnf10, Fam107b, Tns2, Crtap, N4bp2, Synj1, Gpam, Wdfy3, Secisbp2l, Ywhab, Ncoa4, Casp2, Lrch3, Degs1, Kidins220, Ppp6r3, Afap1l2, Acox1, Hnrnpd, Golga7, Immp1l, Aplp2, Usp54,
Ice2, Flt1, Twf2, Ppp4r2, S100a4, Ier5, Strn, Ptpn14, Rbm4b, Nedd9, Fundc2, Bloc1s5, Irgm1, Zhx1, Stat1, Ublcp1, Supt20, Zc3hc1, Ppil2, Cnih4, 5730455P16Rik, Tcf7l2, Smad5, Rnd3, Qsox2,
Dennd5a, Cstf2t, Glrx, Tprkb, Nsd1, Sipa1l2, Ncoa2, Ptrh2, Cfl2, Smad2, Trim21, Zbtb20, Patz1, GM20388, Dtnbp1, Golga1, Tln1, Mcrs1, Epn3, Ldah, Akap12, Sardh, Lrrc75b, Eno3, Akt3

Study: GSE86024
